Organism: Homo sapiens
Source: Enrichr library LINCS L1000 Chem Pert Consensus Sigs
Set type: genes differentially expressed after treatment with a drug or compound
Resource: https://maayanlab.cloud/sigcom-lincs/#/Download

Up-regulated or higher (243):
ABI1, ADAMTS1, AFF4, AKAP8L, AKIRIN1, AMOTL2, APOLD1, AREG, ARID4B, ARPP19, ATAD2B, ATF1, ATF3, ATP2B1, ATP6V0C, ATP6V1D, AZU1, BACH1, BAZ2B, BCL3, BIRC2, BLNK, BMP2, BRD2, BRD4,
BTG3, BUD31, CCL19, CCL2, CCL20, CCN1, CCN2, CCNL1, CCNL2, CD55, CDK17, CHIC2, CLK4, CLU, COL11A1, COQ10B, CREB3L2, CREB5, CREM, CRY1, CSRP2, CST6, CTSG, CXADR, CXCL1,
CXCL10, CXCL2, CXCL3, CXCL8, CYP1A2, DCP1A, DDIT3, DIO1, DLX2, DNMBP, DUSP1, DUSP14, DUSP5, DUSP6, EFNA1, EGR1, EGR3, ELANE, EREG, ETS2, EZR, F2RL1, FBN2, FBXO11, FCN1,
FNBP4, FNDC3B, FOS, FOSB, FOSL2, GABPB1, GADD45A, GADD45B, GCH1, GEM, GLS, GPATCH8, GPRC5A, GSTM3, HBEGF, HES1, HHEX, HIVEP1, HMGB2, HMGCS1, ID2, ID3, ID4, IER2, IER3,
IFI27, IFT57, IGF2BP3, IKZF5, IL13RA2, IL1A, IL6, INHBA, IRF1, ISG15, JMJD1C, JUN, JUNB, JUND, KCNJ15, KDM5A, KDM5B, KDM6B, KLF10, KLF6, KLK10, KLK5, LDLR, LIF, LIPG,
MAFF, MCL1, MCTP1, MEIS2, MMP9, MS4A1, MT1E, MT1G, MTF2, MXRA5, NFKBIA, NFKBIB, NFKBIE, NKX2-1, NPIPB3, NR4A1, NR4A2, NR4A3, NT5C2, NUP58, ODR4, OGA, OPHN1, PAWR, PCP4,
PEG10, PEG3, PELI2, PER1, PHLDA1, PIM1, PLAUR, PLK2, PLOD2, PMAIP1, PMEPA1, PNISR, PPM1B, PPP1R15A, PSPC1, PTBP2, PTGS2, RAB7A, RAD21, RAPGEF2, RBM25, REL, RELB, RGCC, RGS16,
RGS2, RGS5, RHOB, RIT1, RLF, RND1, RND3, RNF139, RP2, RRP12, RRP8, RSRC2, RSRP1, RUBCNL, RYBP, SAMSN1, SAT1, SCD5, SDC2, SELE, SERPINB2, SERPING1, SETD2, SFRP1, SINHCAF,
SLC19A2, SMAD3, SMNDC1, SMURF1, SNAPC1, SOX11, SPAG9, SREK1, SRSF10, SRSF11, STK17A, STK38L, STOM, SWAP70, TAC1, TAF1D, TCF7L2, TERF2IP, THBS1, THUMPD2, TIPARP, TKTL1, TLK2, TNFAIP3, TNFRSF12A,
TSC22D2, TUFT1, TXNL4B, USP36, VEGFA, WDR33, WEE1, WSB1, YRDC, YTHDC1, ZBED2, ZBTB10, ZFP36, ZMYM5, ZNF136, ZNF331, ZNF430, ZNF432

Down-regulated or lower (242):
ABCC4, ABHD2, ACSL5, ACTA2, ACTG2, ADD3, ADGRG2, ADH5, ADO, AGAP1, AIMP2, AKR1B1, AKR1B10, AKR1C1, AKR1C2, AKR1C3, ALDH3A1, ANPEP, ANXA4, APEX1, ARPC5, ASF1A, ATIC, ATMIN, ATP1A2,
ATP2B4, B4GAT1, BAG3, BCL2L2, BIN1, BNIP3, BPIFA1, BRD3, BRD3OS, C1RL, CADPS2, CAPN2, CBR1, CBR3, CBS, CBX6, CCNF, CCNG1, CCT4, CENPB, CLDN10, COG2, COL6A1, CPOX, CREB3L1,
CRISP3, CSTA, CSTF2T, CTSL, CX3CR1, DAB2, DAPK1, DDIT4, DMBT1, DNAJB1, DOLK, DPYSL2, ECI2, EGLN3, EIF4EBP1, FADD, FAM114A1, FBXW2, FCGBP, FHOD3, FUT8, G6PD, GABRP, GALNT12, GAS1,
GCLM, GEMIN6, GLCE, GLRX, GNAQ, GOLM1, GPX2, GSR, HADH, HBB, HMOX1, HOXB7, HPCAL1, HPGD, HSPA1A, HSPA2, HSPA6, HSPA8, HTATIP2, IARS2, IDH1, IDO1, IMP3, IMPA2, IQSEC1,
ITPKB, KCNS3, KCTD12, KDELR3, KEAP1, KIF1A, KRCC1, LCP1, LDAH, LIPA, LPAR1, MAF, MAGED1, MAOB, MAT2A, MAVS, MB, MDH1, MFAP3L, MKKS, MKNK2, MLPH, MSMB, MSRB1, MTIF2,
MUC5AC, MUC5B, MYH11, NACC2, NCAPD3, NDRG2, NDRG3, NDUFA8, NHERF1, NIF3L1, NIT2, NLGN4X, NMRK1, NOL3, NPTXR, NQO1, NR2F6, NRN1, NUP37, OLFM1, PAAF1, PCBP1, PCYOX1L, PDGFRA, PIP4K2B,
PIR, PKM, PLEKHF1, PLGRKT, PLXNA1, PMS1, PPA2, PPM1H, PPOX, PPP1R26, PPP1R3C, PPP3CA, PRKACB, PRUNE2, PSAT1, PSMB5, PTER, PTGIS, PTPRN2, PURA, R3HDM2, RAB29, RAD23B, RAD54B, RAP2A,
RARRES1, RNASE6, RNASET2, RNF187, RPS6KA2, RRS1, RXRA, SAC3D1, SCD, SEMA4C, SEMA5A, SERPINE2, SET, SH3YL1, SIRT5, SLC1A1, SLC26A2, SLC35E2B, SLC37A4, SMARCA2, SMARCAL1, SMYD2, SORBS1, SPATA20, STARD7,
STATH, STEAP1, STEAP3, STOML2, STS, SURF1, SYNM, TALDO1, TBC1D16, TBC1D4, TCN1, TCP1, TEX261, TFF1, THEM6, THYN1, TMEM97, TMX4, TRAK2, TRIB2, TRIM14, TRMT1L, TSPAN8, TST, TTLL1,
TUBG1, TXNDC9, UBAC1, UBL4A, UCHL1, UGP2, UGT2B17, UNC50, UROS, VANGL1, VOPP1, WNT5A, XPOT, ZCCHC24, ZFP64, ZIC1, ZNF32

Gene list: Bufalin
